MTHFD1
Homo sapiens, Harmonizome dataset CM4AI KOLF21J CRISPRi Gene Perturbation Atlas

methylenetetrahydrofolate dehydrogenase (NADP+ dependent) 1, methenyltetrahydrofolate cyclohydrolase, formyltetrahydrofolate synthetase. This gene encodes a protein that possesses three distinct enzymatic activities, 5,10-methylenetetrahydrofolate dehydrogenase, 5,10-methenyltetrahydrofolate cyclohydrolase and 10-formyltetrahydrofolate synthetase. Each of these activities catalyzes one of three sequential reactions in the interconversion of 1-carbon derivatives of tetrahydrofolate, which are substrates for methionine, thymidylate, and de novo purine syntheses. The trifunctional enzymatic activities are conferred by two major domains, an aminoterminal portion containing the dehydrogenase and cyclohydrolase activities and a larger synthetase domain. [provided by RefSeq, Jul 2008] (NCBI Entrez Gene Database, 4522)

Set type: gene perturbation
Association: gene-gene perturbation associations by differential expression of gene A following perturbation of gene B
Measurement: gene expression by RNA-seq

Increased expression (255):
PRB1, HES7, DPEP2, OSGIN1, RIMBP2, TBX15, RASSF10, PEAR1, SIRPB1, TMEM191B, UCP1, TMEM176A, OR51A7, CELF3, KLHL35, FABP9, SIX3, HLF, HLX, NAPSA, TNFRSF13B, NR1H4, NPAP1, ENTHD1, OR2J3,
PTH2, ATOH7, BMP5, CSNK2A3, MAS1, STAP1, BOLA2, NR4A3, FGF7, FGF9, PCDHGA12, B3GNT6, B3GNT3, HLA-DRB5, PAX5, GDNF, DIRAS3, SLC39A2, SDR9C7, MAGED4, YY2, OC90, GNRH2, OXT, BTBD16,
NHERF4, CD300LF, ALX4, SPRR2F, FMO2, COL3A1, PIRT, MYEOV, KHDC1L, ABCA9, GATA3, RAG2, C3AR1, TMOD4, TMEM238L, EZHIP, MAJIN, MEIOSIN, TEX44, SMIM38, FAM237B, ASDURF, GGTA1, EIF2S3B, LTK,
SMCP, LIX1, SCN10A, MAG, FAM43B, AMBP, PANX3, C1orf87, PTPRH, PTPRC, PCDHA7, CBLN3, TMCO2, FAM240A, GDF9, LRRC71, SASH3, GJD4, PIWIL1, RASAL3, FAM186B, C1QTNF8, MYH13, IL4, FPR2,
GOLGA6B, TSPAN32, CHIT1, HSPB9, ZMYND15, HK3, LRRC19, GNG8, GABRD, TAAR1, DNAJC22, DEFB134, EPHA5, ZNF534, FGB, AMER2, AOC3, LPAR5, WDFY4, DCAF12L1, CABP7, APOC2, SYNE3, MAMDC4, THTPA,
NUTM1, QNG1, SLC7A9, HMGCS2, CYS1, CCDC27, MAGEA2B, FNDC1, EVPLL, PCDHGA2, GLYATL3, SEMG1, C22orf42, HSD17B13, NOS2, PRAP1, ST8SIA4, SLX1A, PPP1R3A, FKBP1C, TAS2R46, C22orf31, IL17B, GALNT5, ASCL2,
PHOX2A, CACNG3, ZC3H11B, WNK4, PRG2, CD33, PSD2, SCGB1A1, TPH1, LMX1B, CEACAM20, PTCRA, CD27, A1CF, CTSF, CCNO, ANKRD2, LYZ, NR5A1, GFRAL, LEUTX, GPRC6A, OPTC, TGM4, CPN2,
NTF4, ZSWIM9, NEIL1, COBL, PIMREG, FOCAD, PMS1, APOC1, CDK15, APIP, PMP22, ABO, CD300A, ADAM21, MANSC4, CCDC92, CHRNB2, TSSK6, TOX, GAS2, PRRX2, LHX4, DPH3, BBS4, IWS1,
SNRPE, HYI, ONECUT2, SLC25A3, CCDC63, PHF19, SOCS1, ARID1A, SHCBP1L, RLN1, DRD4, ABHD14A, STIMATE, ZMYM6, DNASE2, CLEC6A, NALCN, NVL, SNRPD1, FAM168A, KIF3A, FCHO1, BEND7, SLCO4A1, ERLIN1,
RPL10A, PATJ, AKAP17A, CIBAR1, UBXN8, SNX31, BEST4, PRDM5, SLC12A6, PABIR3, TJP1, NEURL1B, SEC14L1, USPL1, ZNF607, EIF3L, A1BG, PON2, WDR47, MYCBPAP, LSMEM2, GTPBP3, CCDC82, OGT, CADPS2,
BTN2A1, PTN, MAMSTR, MEAK7, ACTMAP

Decreased expression (139):
AZGP1, NELL1, LRTM3, PXT1, NPIPB15, FAM43A, CBLN1, ERICH6, SBSN, HCRT, GCSAM, PIH1D2, C11orf96, VWC2L, FXYD2, OR2A5, VSTM2A, OR2AG2, SSTR5, PRICKLE4, SLC16A11, UBE2U, SIK1, LCN10, BFSP2,
CES3, LHX6, LHX1, TMEM190, CRYBB3, TTC29, GPR150, C17orf114, PDZRN4, SV2C, ART4, ALX3, GARIN1A, LY96, CIMAP2, AMN, GCOM1, FAM222A, SYT5, SPMIP11, ERICH6B, ADAMTSL4-AS2, CLEC4D, PCED1B, MTHFD1,
RNF139, ING4, H2AJ, KLF11, GGACT, DHX37, C9orf43, FLRT3, ACP3, JHY, MAPK8IP2, ZNF485, DDOST, RNF217, FAM171B, STMN3, SERTAD4, USP35, CKB, SEC31A, SMG6, FANCD2, CHRDL1, SNRPF, GCC2,
SRSF11, MLPH, RP2, PRSS51, CPM, CCDC144A, NKIRAS2, DNTTIP1, AEBP1, ZBTB18, NRTN, TMEM9, PXDNL, SIK2, SVEP1, CHRNA9, CCDC158, EMILIN1, ZNF568, KISS1R, H4C5, MKNK2, MRE11, NDUFS8, ZCCHC10,
SMC1A, ACSL1, RETSAT, ODF2L, TIFA, STK16, COMMD3, GOLGA7, FEM1A, HIP1, RALGAPA2, RBIS, SREK1IP1, C19orf33, JCAD, DYRK1B, TM2D3, SOBP, LAGE3, SASS6, SAT2, TBC1D10A, USP6NL, FUBP3, CENPU,
SCN7A, PRKAG2, PSMD14, TIMM44, AQP5, CCT6A, CD46, ABLIM1, ANTXR1, SRRM3, KCNH5, CSRNP2, SRGAP2C, NOD1
